# Trametinib (DMSO_RKO

Organism: Homo sapiens
Source: Harmonizome dataset Tahoe Therapeutics Tahoe 100M Perturbation Atlas
Set type: drug perturbation
Association: gene-drug perturbation associations by differential expression of gene following drug perturbation
Measurement: gene expression by RNA-seq

Trametinib (DMSO perturbation in RKO cell line (Tahoe Therapeutics)

Increased expression (100):
LPP, CALD1, MACF1, IMMP2L, SAMD4A, TRIO, ANK2, CAMK2D, SCD, PARP14, EEF1A1, EIF2AK2, MX1, STAT1, EXOC4, ADAM9, ALCAM, ZBTB20, FLNA, LRMDA, MEF2A, KMT2E, PTK2, ARID2, MMAB,
FHIT, IFI6, SPTAN1, IFI16, DIP2C, ADAR, KDM6A, DST, AHNAK, MX2, TBL1XR1, DDAH1, PUM2, ISG15, PPP1R9A, BLTP1, ERC1, IARS1, UTRN, DDX60L, RSAD2, CUX1, PTPRJ, NSMCE2, HLA-C,
RAD51B, WAC, NAMPT, AOPEP, SREBF2, NFIB, PIP5K1A, CHD9, MYOF, LRPPRC, ARID1A, NCOA2, RBM39, PTEN, CAMTA1, HNRNPH1, SLC38A2, PNPT1, WDR43, CRY1, CDC42BPA, MBD5, DDX17, SBF2, ZNFX1,
PTBP2, CPQ, IFIT1, IFITM1, VPS13B, MYCBP2, RBM6, CCDC91, BABAM2, SAMD12, CMIP, ADAMTS6, EWSR1, RNF213, PCBP2, AATF, MYH9, PTPRK, RIGI, SYNCRIP, ANO6, MRTFA, IFIT3, ARHGEF12, FAM168A

Decreased expression (100):
- NAV3 (neuron navigator 3)
- DLC1 (DLC1 Rho GTPase activating protein)
- PABPC1 (poly(A) binding protein cytoplasmic 1)
- HSP90B1 (heat shock protein 90 beta family member 1)
- MCTP1 (multiple C2 and transmembrane domain containing 1)
- STC1 (stanniocalcin 1)
- ELL2 (elongation factor for RNA polymerase II 2)
- LAMB3 (laminin subunit beta 3)
- MT2A (metallothionein 2A)
- HSPA5 (heat shock protein family A (Hsp70) member 5)
- SERPINE1 (serpin family E member 1)
- FRMD4A (FERM domain containing 4A)
- SMURF2 (SMAD specific E3 ubiquitin protein ligase 2)
- PBX3 (PBX homeobox 3)
- GAPDH (glyceraldehyde-3-phosphate dehydrogenase)
- SEMA3A (semaphorin 3A)
- HMGA2 (high mobility group AT-hook 2)
- MAST4 (microtubule associated serine/threonine kinase family member 4)
- RPS6 (ribosomal protein S6)
- HMGA1 (high mobility group AT-hook 1)
- C2CD2 (C2 calcium dependent domain containing 2)
- ACTG1 (actin gamma 1)
- AGO2 (argonaute RISC catalytic component 2)
- FLNB (filamin B)
- MAPKAP1 (MAPK associated protein 1)
- ZEB1 (zinc finger E-box binding homeobox 1)
- ETS1 (ETS proto-oncogene 1, transcription factor)
- RASA2 (RAS p21 protein activator 2)
- FOSL1 (FOS like 1, AP-1 transcription factor subunit)
- ASAP1 (ArfGAP with SH3 domain, ankyrin repeat and PH domain 1)
- ABL2 (ABL proto-oncogene 2, non-receptor tyrosine kinase)
- MTDH (metadherin)
- UPP1 (uridine phosphorylase 1)
- TMBIM6 (transmembrane BAX inhibitor motif containing 6)
- RAD21 (RAD21 cohesin complex component)
- HSPD1 (heat shock protein family D (Hsp60) member 1)
- ERO1A (endoplasmic reticulum oxidoreductase 1 alpha)
- DGKI (diacylglycerol kinase iota)
- NIPBL (NIPBL cohesin loading factor)
- RPS8 (ribosomal protein S8)
- TNFRSF10D (TNF receptor superfamily member 10d)
- CALU (calumenin)
- ENTPD7 (ectonucleoside triphosphate diphosphohydrolase 7)
- RPL23 (ribosomal protein L23)
- RPS19 (ribosomal protein S19)
- EGR1 (early growth response 1)
- IQCJ-SCHIP1 (IQCJ-SCHIP1 readthrough)
- NUP58 (nucleoporin 58)
- ENO1 (enolase 1)
- SPRED2 (sprouty related EVH1 domain containing 2)
- RPL12 (ribosomal protein L12)
- RUNX1 (RUNX family transcription factor 1)
- SETX (senataxin)
- SMC4 (structural maintenance of chromosomes 4)
- UBA6 (ubiquitin like modifier activating enzyme 6)
- SPRY4 (sprouty RTK signaling antagonist 4)
- FKBP15 (FKBP prolyl isomerase family member 15)
- TOP1 (DNA topoisomerase I)
- EPB41L2 (erythrocyte membrane protein band 4.1 like 2)
- PSMD2 (proteasome 26S subunit ubiquitin receptor, non-ATPase 2)
- ARL6IP1 (ARL6 interacting reticulophagy regulator 1)
- RPLP1 (ribosomal protein lateral stalk subunit P1)
- PHLDA1 (pleckstrin homology like domain family A member 1)
- RPL13A (ribosomal protein L13a)
- RACK1 (receptor for activated C kinase 1)
- ARHGEF28 (Rho guanine nucleotide exchange factor 28)
- RPS3 (ribosomal protein S3)
- BHLHE40 (basic helix-loop-helix family member e40)
- RPL7 (ribosomal protein L7)
- DDX50 (DExD-box helicase 50)
- RPLP2 (ribosomal protein lateral stalk subunit P2)
- NAV2 (neuron navigator 2)
- ZFP36L1 (ZFP36 like 1 zinc finger CCCH-type)
- CAPN2 (calpain 2)
- RPLP0 (ribosomal protein lateral stalk subunit P0)
- CAPRIN2 (caprin family member 2)
- VMP1 (vacuole membrane protein 1)
- SEC24A (SEC24 homolog A, COPII component)
- RAP1B (RAP1B, member of RAS oncogene family)
- USP34 (ubiquitin specific peptidase 34)
- RPS16 (ribosomal protein S16)
- TMSB10 (thymosin beta 10)
- ROCK1 (Rho associated coiled-coil containing protein kinase 1)
- SPRED1 (sprouty related EVH1 domain containing 1)
- RNMT (RNA guanine-7 methyltransferase)
- WDR26 (WD repeat domain 26)
- RPL19 (ribosomal protein L19)
- WDFY2 (WD repeat and FYVE domain containing 2)
- WDR45B (WD repeat domain 45B)
- RPS29 (ribosomal protein S29)
- RNF168 (ring finger protein 168)
- ANTXR2 (ANTXR cell adhesion molecule 2)
- MIS18BP1 (MIS18 binding protein 1)
- HSP90AA1 (heat shock protein 90 alpha family class A member 1)
- POLR2A (RNA polymerase II subunit A)
- TAF1D (TATA-box binding protein associated factor, RNA polymerase I subunit D)
- CSNK1A1 (casein kinase 1 alpha 1)
- RPL37A (ribosomal protein L37a)
- AKAP12 (A-kinase anchoring protein 12)
- TMEM156 (transmembrane protein 156)
